GSE153222 FatDiet 12Wks Mm Liver
Homo sapiens, Enrichr library Diabetes Perturbations GEO 2022

Study: GSE153222
Set type: genes differentially expressed in disease samples or models against controls
Resource: https://appyters.maayanlab.cloud/#/Gene_Expression_T2D_Signatures

Up-regulated or higher (189):
ABCC8 ACE2 ACSL6 ADGRB2 ADGRF1 ALDH1A2 AMPD1 AMY2B AP3B2 APLP1 ARFGEF3 ASNS BCL2L15 BEX2 BFSP1 CADM4 CADPS CASR CD200 CDH8 CDHR1 CEL CELA2A CELA3B CELF3
CHGA CHGB CIART CLEC3B CLPS COLGALT2 CPA1 CPA2 CPB1 CPE CRMP1 CTRB1 CTRL CUZD1 CYP26A1 CYP26B1 CYP26C1 DLGAP3 DMBT1 DMKN DNAJC6 DYNC1I1 ENTPD3 ESRP1 FAM151A
FOLR1 FOXD2 FOXO6 FZD9 G6PC2 GAD1 GALR1 GCG GDAP1L1 GIPR GJD2 GLP1R GNG4 GP2 GPER1 GPR158 GPR45 GPR75 GPR85 GPRIN1 GPX2 GRM8 HTRA4 IAPP IGFBP2
IGSF1 INSRR IRX1 ISL1 KCNH2 KCNH6 KCNIP1 KCNJ11 KCNK16 KCNMB2 KIF1A KLHL14 KLK1 KLK14 KRT14 KRT7 KY LRRC71 LRRN4 LRRTM3 MAFA MFSD6L MOXD1 MSLN MYH7
NELL1 NEUROD1 NKX2-2 NKX6-1 NUP62CL OGDHL PAPPA2 PCSK1 PCSK1N PCSK2 PDX1 PDYN PGPEP1L PHYHIPL PIP5K1B PKHD1L1 PLA2G2F PLA2G5 PNLIP PNLIPRP1 PNLIPRP2 PPP1R1A PPP2R2B PPY PRDM8
PROP1 PRR15 PRSS2 PRSS41 PTPRN PTPRN2 PYY RAB3B RESP18 RET RFX6 RNASE1 RSPH1 SCG2 SCG3 SCG5 SCGN SCNN1B SCRN1 SERPINE2 SEZ6L SEZ6L2 SIT1 SLC13A2 SLC24A2
SLC30A3 SLC30A8 SLC5A5 SLITRK6 SNAI3 SNAP25 SNPH SOX12 SPHKAP SPOCK2 SRGAP3 SST SSTR3 STK32A SYCN SYT13 SYT4 TAS1R2 TBXA2R TCEAL3 TFF3 TGM7 TMEFF2 TMEM163 TMEM255B
TMEM63C TNN TPO UCN3 UNC80 USH1C USP2 VAT1L VDR VSTM2L WHRN WNK4 ZCCHC18 ZG16

Down-regulated or lower (193):
ADAMTS12 SLC2A4 CFD NTF3 SERPINA7 FOSB ANXA2 THRSP SHISA4 CGREF1 CD177 OSBPL3 KIFC1 KRT80 UBD ADIG RAB42 PROKR1 CDH18 MRGPRF SLC51B CCDC120 ELOVL5 GIPC2 LIMK1
KDELR3 RHD B9D1 SYCE1 GSTA1 COL1A2 CCL22 TIMP1 DUSP8 PCDHGC5 MPO CDKN1A ADGRV1 HR TCEAL8 GLOD5 ULBP1 FSD2 NTRK2 ACTC1 MAB21L3 KRT23 CCR10 PACRG ASPNAT
RBM46 FAM186A HAPLN1 SDCBP2 TMEM202 FBXO40 COL1A1 TLR8 SLC38A11 UCP3 HAO2 KLHL31 DMP1 LCN2 CRYGS HK2 HSF5 RBM24 GFRA2 ACKR3 EML6 CCL2 MPPED1 LDB3 VLDLR
APLN CDH26 IL7 CCL7 ARHGEF38 SEMA5B TUBB2A SACK1A SPDL1 SAA2 GDF15 DCST2 PRF1 CORIN THEMIS OTOP1 ALPK3 S100G GPBAR1 LPAR1 FDPS FBXO15 ACOD1 SPRR1A MMP8
IL10 TEX9 GALE STAP1 SLAMF7 GAL3ST1 RGS8 SCUBE1 TTC21A KBTBD11 MTNR1A UAP1L1 STIL A4GNT TTC39A ASB14 COL3A1 FASN SAA1 GNGT1 EGR2 CAPN11 INSL6 CNTNAP1 SMPD3
ARMC2 ICOS GRIN3B BNIPL CXCL2 GPRC5B SLC17A4 WIF1 AQP8 APOA4 TNC TSNAXIP1 NPNT NCAPG PITX3 GPC1 DNAH1 EFCAB3 HSPA1A MMP27 ANGPT4 CIDEC NPAS2 CHRM1 PKP1
LY6D MOGAT1 NKAIN2 IQCK DUSP9 LPAR5 LGALS1 MAS1 PRKG1 AUNIP MMP13 AURKB APLNR EDA2R PDK4 PCDHB11 TMEM45B VCAN CIDEA TMEM139 SLC39A5 A2M SLC35F2 GPR171 NCAPG2
CHRNA4 TMEM169 SLC2A10 LGI2 MEOX1 PCDHGA10 CTLA4 FUT7 ITGAX COL28A1 SCN4B BCL2L14 ADAM7 CPXM1 CD36 GPNMB PTGIR SPTLC3
